# Genes Up-Regulated In Medulla Of 18 Week Old WT Mice Vs Atxn 1 154Q/2Q Mice Both Treated With Vehicle GSE114674

Organism: Mus musculus
Source: Enrichr library HDSigDB Mouse 2021
Set type: gene signatures collected for Huntington's disease research
Resource: https://www.hdinhd.org/

Genes (13):
Arsg, Clmn, Elovl7, Erbb3, Fgfr2, Hipk2, Klhdc7a, Map3k19, mt-Co2, Myo5b, Ngfr, Nhsl2, Nwd1

Study: GSE114674
